Organism: Mus musculus
Source: Enrichr library RNAseq Automatic GEO Signatures Mouse
Set type: genes differentially expressed between conditions of a GEO RNA-seq study

Up-regulated or higher (250):
2610318N02Rik, Acyp2, Alyref, Anapc15, Ank2, Anp32e, Arhgap11a, Arhgef39, Asf1b, Aurka, Aurkb, Aven, Bard1, BC030867, Bdh2, Birc5, Bora, Brca1, Brip1, Bub1, Bub1b, C6, Cars2, Ccdc77, Ccna2,
Ccnb1, Ccnb2, Ccne1, Ccne2, Ccnf, Ccnyl1, Cdc20, Cdc25c, Cdc45, Cdc6, Cdca3, Cdca5, Cdca7, Cdca8, Cdk1, Cdkn3, Cenpa, Cenpe, Cenpf, Cenph, Cenpm, Cenpn, Cenpq, Cenpt, Chaf1a,
Chaf1b, Chek1, Cip2a, Ckap2l, Cldn18, Clspn, Cmtm3, Cnot9, Cse1l, Cstf3, Dbf4, Ddias, Ddx39a, Dek, Dhfr, Dhrs4, Diaph3, Dlgap5, Dnajc9, Dpp9, Dscc1, Dsn1, Dtl, Dtymk, Erg28,
Erh, Esco2, Exo1, Exosc8, Ezh2, Fabp5, Fancd2, Fbxo5, Fen1, Fignl1, Foxm1, Fus, Gins1, Gins3, Gm10167, Gm10182, Gm13237, Gm14226, Gm21596, Gm6166, Gm9531, Gmnn, Gnpda1, Gtse1, H2ac11,
H2ax, Haus6, Hells, Hirip3, Hmgb1, Hmgb2, Hmgb3, Hmgn2, Hmgn2-ps, Hmgn5, Hmmr, Hnrnpm, Hspa14, Incenp, Ints7, Jpt2, Kbtbd8, Kif11, Kif15, Kif20a, Kif22, Kif2c, Kif4, Kifc1, Kpna2rt,
L3mbtl2, Lancl2, Lig1, Lmnb1, Lrr1, Lsm3, Mad2l1, Mbd3, Mcm10, Mcm2, Mcm3, Mcm4, Mcm5, Mcm6, Mcm7, Me2, Melk, Mki67, Mns1, Msantd3, Mt1, Mxd3, Mybl2, Naa20, Nasp,
Ncapd2, Ncapg, Ncapg2, Ncaph, Ncbp1, Ndc1, Ndc80, Nek2, Nop56, Nsl1, Nucks1, Nuf2, Nup35, Nusap1, Orc1, Pbk, Pclaf, Pcna-ps2, Pif1, Pimreg, Plk1, Plk4, Pmf1, Pola2, Pole,
Polq, Rpa2, Pou2af1, Ppil1, Ppp2r2b, Prc1, Prdx4, Prim1, Prr11, Ptcd3, Ptp4a3, Pttg1, Racgap1, Rad18, Rad51ap1, Ran, Rbbp8, Rcc1, Recql4, Rgs2, Rhoj, RP23-220F20.2, RP23-74O12.8, Rrm1, Rrm2,
Rrp8, Ruvbl1, Sapcd2, Sfpq, Sgo1, Shcbp1, Siah1b, Ska1, Ska2, Ska3, Sltm, Smc4, Smg5, Spag5, Spc24, Spc25, Spdl1, Srrt, Srsf1, Srsf3, Srsf7, Stmn1, Suv39h1, Suv39h2, Tacc3,
Tenm4, Tfrc, Timeless, Tk1, Tlcd3a, Tnfrsf11b, Top2a, Tpx2, Trip13, Troap, Ttk, Tuba1a, Tuba1b, Tuba1c, Tubb6, Tyms, U2af2, Ube2c, Uhrf1, Usf2, Vrk1, Wdhd1, Wdr62, Rad51, Zwilch

Down-regulated or lower (250):
Cyth4, Il4ra, Egln3, Cyp39a1, Synpo, Mal2, Celsr1, Tbc1d2, Ripk4, Dok4, Bmp4, Aldh3b1, Lman1l, Agrn, Myo15b, Sfn, Nectin4, Elmo3, Pitpnm3, Serpinb5, Adgrg1, Cers3, Vnn1, Cnksr1, Pilrb1,
Chrd, Mpzl2, Susd2, Ctsw, Prl2c2, Tcea3, Epn3, Atp11a, Muc13, Dsc2, Slc67a1, Fam110c, Pilra, Esrp1, Rorc, St14, Tns4, Cldn4, Tmem47, Ckb, Lratd1, Serinc2, Eps8l1, Mal, Gpsm3,
Hgfac, Cd36, Klhdc8a, Pard6b, Ccbe1, Maf, Enpp5, Ces2g, Ptges, Gpa33, Myh14, Ctla2b, Tmc4, Plat, Ptpn14, Cma1, S100a14, Muc5b, Mpst, Rab25, Rab11fip5, Slco4a1, Ppl, Kcnab3, Dnm1,
Kifc3, Aebp1, Ano9, Mab21l4, Pkp1, Atg9b, Akr1c13, Ephb3, Padi2, Lpcat2, Epcam, Apoc2, Inhbb, Ly6k, Ly6c1, Bcam, Endod1, Megf6, Rhov, Nbl1, GM15440, Fbxo2, Lsr, Ifitm10, Dennd2b,
Sh3tc1, Lbp, Dsg2, Enah, Pdlim2, Rapgef3, Selp, Pkp3, Parm1, Wnt7a, Myrf, Creb3l1, Bspry, Clec2f, AI661453, Map7, Sorl1, Rdm1, Tnk1, Spint1, Osgin1, Dgka, Igsf9, Krt7, Arhgap40,
Ocln, Cd82, Bcas1, Tnxb, Smagp, Trim40, Ly6d, Sdcbp2, Fhl1, Syt8, Sphk1, Porcn, Cda, Crb3, Gstt1, Calml4, Epas1, Sema7a, Pkhd1l1, Ret, Dpep2, Cntfr, Nfe2l3, Gm1972, Lamc2,
Plau, Cxcl16, Kcnk1, Prom2, Tmem184a, Rem2, Phyhd1, Cgn, Erbb3, Tmem40, Dok2, Atp9a, Ly6a, Adam8, Mcpt8, Atp2c2, Fgfbp1, Gcnt3, Tcim, Ccl17, Lama3, Trim16, Rasa4, C3, Eya2,
Arhgap8, H2-T23, Zbtb32, Kcnq1, Cobl, Pilrb2, Ass1, Cfb, Psca, Ngef, Cidec, Krt14, Adgre5, Prss8, Rdh10, Irf6, Padi4, Rgs3, Evpl, Krtcap3, Prkar1b, Ctla2a, Ap1m2, Slc39a4, Camk2n1,
B4galt1, Clic3, Tns2, Pdlim1, Prkcz, Arhgef16, Cd55, Lynx1, Rab37, Tgm2, Il18r1, BC025446, Spata13, Flt4, Cldn3, Gsn, Cyp3a13, Ttc9, Ablim1, Slc4a11, Tgm1, Pdgfb, Prss22, Zfr2, Cbarp,
Fcna, Kdf1, Odaph, Itgb5, Cysrt1, Cacnb3, Entpd2, Kcnn1, Mapk13, Tent5b, Igsf5, Col20a1, Stx11, Klc3, Ifi27l2b, Sema4g, Gas6, Cfh, Syt7, Sema3f, Slc44a3, Slc9a2, Rcn3, Cblc, Cldn7

Gene list: Shmll4-1 Shmll4-3 Mll4-Knockdown Lkr-10 GSE143498 1
Study: GSE143498
